Pasireotide (acetate)_A498
Homo sapiens, Harmonizome dataset Tahoe Therapeutics Tahoe 100M Perturbation Atlas

Pasireotide (acetate) perturbation in A498 cell line (Tahoe Therapeutics)

Set type: drug perturbation
Association: gene-drug perturbation associations by differential expression of gene following drug perturbation
Measurement: gene expression by RNA-seq

Increased expression (100):
ASPH, MYH9, SPTBN1, RPS6, SERPINE1, HSPA5, CALM2, NRP2, PALM2AKAP2, MKI67, RRBP1, JAK1, SOD2, AHNAK, DCBLD2, TPM3, NPM1, NRIP1, MT2A, HNRNPA2B1, COL4A1, ANKRD33B, APP, GOLGA4, SMAD3,
EPRS1, ANKRD11, ADAM9, NFE2L1, PRRC2C, PPP1R15A, YBX1, SFTPA2, CRIM1, TPR, RPL19, EEF1A1, EIF3A, ABTB2, ERBIN, IQGAP1, YWHAZ, TRIO, ARHGAP29, KTN1, RPL23, FMNL2, MACF1, RPL3, UBR5,
HSP90AA1, NIBAN1, HIVEP2, PRKDC, CENPF, NAV2, RPL26, SPATS2L, MSN, SPTAN1, CHD1, RPS4X, AP2B1, RPS2, HSP90AB1, MYOF, FLNB, GOLGB1, LOXL2, YWHAE, CTBP2, PAX8, CADM1, CALU, CCT5,
DNAJC5, NUCKS1, PLK2, CAVIN1, LAMC1, RPL12, RAD21, AKAP9, MYO10, BHLHE40, ALCAM, NCEH1, HSPA9, FXR1, HNRNPH1, ANLN, DSG2, GFPT1, NCKAP1, FAT1, VCAM1, PDIA4, DST, DSCAM, COL4A2

Decreased expression (100):
- IGFBP3 (insulin like growth factor binding protein 3)
- VIM (vimentin)
- SPARC (secreted protein acidic and cysteine rich)
- GPC6 (glypican 6)
- SCD (stearoyl-CoA desaturase)
- FRMD4A (FERM domain containing 4A)
- CP (ceruloplasmin)
- FTL (ferritin light chain)
- CTSD (cathepsin D)
- ZC3HAV1 (zinc finger CCCH-type containing, antiviral 1)
- PLIN2 (perilipin 2)
- FTH1 (ferritin heavy chain 1)
- TSHZ2 (teashirt zinc finger homeobox 2)
- P4HB (prolyl 4-hydroxylase subunit beta)
- OXR1 (oxidation resistance 1)
- TANC2 (tetratricopeptide repeat, ankyrin repeat and coiled-coil containing 2)
- TPM4 (tropomyosin 4)
- HSPB1 (heat shock protein family B (small) member 1)
- HMGCS1 (3-hydroxy-3-methylglutaryl-CoA synthase 1)
- MYADM (myeloid associated differentiation marker)
- ZFP36L1 (ZFP36 like 1 zinc finger CCCH-type)
- ZCCHC7 (zinc finger CCHC-type containing 7)
- GLIS3 (GLIS family zinc finger 3)
- ACTG1 (actin gamma 1)
- CXCL8 (C-X-C motif chemokine ligand 8)
- POTEF (POTE ankyrin domain family member F)
- P3H2 (prolyl 3-hydroxylase 2)
- TPM1 (tropomyosin 1)
- BNC2 (basonuclin zinc finger protein 2)
- ZMYND8 (zinc finger MYND-type containing 8)
- S100A6 (S100 calcium binding protein A6)
- GAPDH (glyceraldehyde-3-phosphate dehydrogenase)
- ANXA4 (annexin A4)
- ITM2B (integral membrane protein 2B)
- MRPS6 (mitochondrial ribosomal protein S6)
- AKR1B1 (aldo-keto reductase family 1 member B)
- GDF15 (growth differentiation factor 15)
- EHBP1 (EH domain binding protein 1)
- EXT1 (exostosin glycosyltransferase 1)
- KYNU (kynureninase)
- TUBA1B (tubulin alpha 1b)
- SPDYA (speedy/RINGO cell cycle regulator family member A)
- CYB5R3 (cytochrome b5 reductase 3)
- PDE4D (phosphodiesterase 4D)
- ITPR1 (inositol 1,4,5-trisphosphate receptor type 1)
- VDAC1 (voltage dependent anion channel 1)
- ZBTB20 (zinc finger and BTB domain containing 20)
- PHLDA1 (pleckstrin homology like domain family A member 1)
- HLA-B (major histocompatibility complex, class I, B)
- ADGRG1 (adhesion G protein-coupled receptor G1)
- TFPI (tissue factor pathway inhibitor)
- ARIH1 (ariadne RBR E3 ubiquitin protein ligase 1)
- CMIP (c-Maf inducing protein)
- HLA-E (major histocompatibility complex, class I, E)
- RHEX (regulator of hemoglobinization and erythroid cell expansion)
- TMEM165 (transmembrane protein 165)
- PRKCA (protein kinase C alpha)
- MMP7 (matrix metallopeptidase 7)
- CD68 (CD68 molecule)
- KPNB1 (karyopherin subunit beta 1)
- UBE2D2 (ubiquitin conjugating enzyme E2 D2)
- TUBA1C (tubulin alpha 1c)
- GBE1 (1,4-alpha-glucan branching enzyme 1)
- NF1 (neurofibromin 1)
- STK17A (serine/threonine kinase 17a)
- LOC112694756 (uncharaterized LOC112694756)
- RIGI (RNA sensor RIG-I)
- COL8A1 (collagen type VIII alpha 1 chain)
- SDCBP (syndecan binding protein)
- ANPEP (alanyl aminopeptidase, membrane)
- RPS6KA2 (ribosomal protein S6 kinase A2)
- ARL4C (ARF like GTPase 4C)
- IL6 (interleukin 6)
- RAB7A (RAB7A, member RAS oncogene family)
- CSGALNACT1 (chondroitin sulfate N-acetylgalactosaminyltransferase 1)
- GPC5 (glypican 5)
- DSTN (destrin, actin depolymerizing factor)
- PTH2R (parathyroid hormone 2 receptor)
- SQLE (squalene epoxidase)
- RPLP0 (ribosomal protein lateral stalk subunit P0)
- CUX1 (cut like homeobox 1)
- PLEKHA5 (pleckstrin homology domain containing A5)
- RPS20 (ribosomal protein S20)
- DGKI (diacylglycerol kinase iota)
- IFITM1 (interferon induced transmembrane protein 1)
- GLIPR1 (GLI pathogenesis related 1)
- EEF2 (eukaryotic translation elongation factor 2)
- MGST1 (microsomal glutathione S-transferase 1)
- MSMO1 (methylsterol monooxygenase 1)
- GBP2 (guanylate binding protein 2)
- PBX1 (PBX homeobox 1)
- CKAP4 (cytoskeleton associated protein 4)
- FAM13A (family with sequence similarity 13 member A)
- LGALS3BP (galectin 3 binding protein)
- FN1 (fibronectin 1)
- TIMP2 (TIMP metallopeptidase inhibitor 2)
- IL32 (interleukin 32)
- PREX2 (phosphatidylinositol-3,4,5-trisphosphate dependent Rac exchange factor 2)
- NHERF1 (NHERF family PDZ scaffold protein 1)
- SMIM44 (small integral membrane protein 44)
